Organism: Homo sapiens
Source: Harmonizome dataset LINCS L1000 CMAP CRISPR Knockout Consensus Signatures
Set type: gene perturbation
Association: gene-gene associations by differential expression of gene A following perturbation of gene B
Measurement: gene expression by L1000 assay

Increased expression (250):
GRB7, IFI27, RPS4Y1, PCK1, DEFB1, ALDOB, ARNT2, GRB14, IFI44L, IFIT1, PRKCA, IFI44, DES, IFI6, SLC1A1, SORBS1, TUBB2A, PBLD, TNFSF10, SRGN, CYP3A5, CDKN1A, ISG15, EAF2, JCHAIN,
TM4SF4, ACP3, LY75, CNN1, DAXX, FABP1, VNN1, CYP1B1, BIRC3, RPS27L, HERC5, LGALS4, CASP10, CSGALNACT1, ACTG2, TFPI2, MT1F, DMTF1, CSTA, DMAC2L, SLC44A4, PRAME, AKR1B10, PCNA, AOX1,
AMIGO2, AOC1, LGALS13, ACP5, DNAJC12, LCN2, ATF3, SLC3A1, MICB, CD38, HERC6, PLN, MT1G, INAVA, BST2, REG1A, AGTR1, SH3BGRL, RPL36, GBP1, PLA2G2A, GJA1, SP110, COXFA4, NSDHL,
SMPDL3A, C7, HSPA2, ADH1B, MT1H, ZNF185, EGR3, IL15, SERPINB9, GBP2, SYNM, SULT1C2, IFIT5, CEACAM1, CXCL11, NEU1, MVP, CNIH4, DYNLT1, GDF15, LPAR6, RBKS, IFI35, PAPSS2, BPHL,
IFIT3, ITIH5, REG3A, BLNK, SRC, PLK1, STOM, EIF1AY, PSMB9, CES1, ATOX1, MX1, NT5E, ITGA3, PHF11, COBLL1, CCL20, CXCL13, RGS10, PSMB8, CXCL10, CAMK2N1, CCDC198, TMEM14B, DSTN,
GREM1, AHNAK2, UBE2L6, HTR2B, FKBP4, TMEM100, LMOD1, RAI2, DUOX2, SGK1, FZD7, IFITM1, MRPL33, MAL, CEBPA, AADAC, PDZK1IP1, PYGB, G6PC1, GPX3, LAMP3, CRYBG1, GPRC5B, LSM5, PDZK1,
KAT2B, BAG3, UMOD, SOCS1, ATP5F1E, GM2A, MANSC1, F5, TKTL1, BCHE, IRF7, TPM2, TOX3, SLAMF1, SCRG1, IL33, GSTO1, PLPPR1, WFDC1, MYO1C, MX2, DEGS1, TCIM, DPP4, CETN2,
HSPB1, NPL, SCEL, SLC12A1, FEZ1, ACE2, SLC22A3, GCNT3, TM4SF20, SLC25A46, IL1RN, LGALS2, ALDH8A1, CCL5, APOD, PALLD, AKR1C3, KCNJ16, PLA1A, MGLL, CTH, CYP4F3, MLF1, TFEC, PAGE4,
TXNDC9, FLNA, CLIC5, PLCL1, ELF3, FXYD2, IFIH1, COL4A3, SOAT1, MT1HL1, AKAP7, SP100, TFPI, ITM2C, PRSS21, KIF16B, PRPF4, MPDZ, AQP1, MITF, MTMR11, GRAMD1C, H1-2, UCHL3, OLFM4,
ISG20, AK4, SDC4, RBM47, SUSD5, LACTB2, TAP1, PTGER2, DUSP5, BTG3, CLTA, USP18, SNRPB2, MMP7, GPR137B, OSTM1, DCTN3, GTF2H5, KRT20, GOLT1B, HSPB8, IQCK, COX5B, DDX60, FAS

Decreased expression (249):
OXA1L, KRT19, PXDN, STC2, RHOBTB3, KIF20A, TFF3, AUTS2, SFRP4, CALCA, LOXL1, BEX1, CACNA2D2, CDH11, GPC3, DHRS2, PTPRN2, MMP2, TSPAN5, ITM2A, ZNF91, SRPRA, AGAP1, SERPINF1, IGFBP5,
ASS1, SLC2A3, MAPK13, TIMP3, PCDH17, ASCL1, KCNJ2, KRT7, PRC1, KIF1A, SH3BP4, ARHGAP32, ELN, SCG5, SPRY2, CTSZ, CX3CR1, GLUL, ZW10, NRN1, LDB2, FZD2, PDGFRL, DPAGT1, LOX,
SIRT3, RFC5, TAGLN, CRABP2, TMEM204, TNFAIP6, PLK2, CADM1, GUSBP3, EMP1, PTN, NOTCH2NLA, PIP, CDC20, MFAP2, TPBG, EXPH5, NOTCH3, POSTN, MYO5C, FOXD1, OLFML2B, RGS4, CEP55, TCTA,
TUBB4B, WSB2, SRSF1, RAP1GDS1, TENT5A, SLC39A6, F13A1, PRF1, HYOU1, CYBA, FBN1, LTBP2, SCGN, FMO2, RNASE1, TIMELESS, LAMP5, SIPA1L1, STEAP3, PSMD11, ABHD6, DYNLL1, H2AX, CCNB1, UBE4A,
WWC3, MBL2, ISLR, PCSK1, MEN1, DLK1, MAPRE2, PLS3, LRP8, SPRY4, MEG3, GFOD1, GLG1, ANKRD11, SLC1A3, ETS1, SLC20A1, H1-0, HMGB3, ANXA6, KRT18, CENPE, NSF, GNAO1, USP13,
TSPYL5, EMP2, CD99, LRP1, MAP7, THBS4, KMT5B, ZMAT4, FST, TENM4, PROM1, DHCR24, SLIT2, CGA, SLC35D1, LYN, FZD4, MXRA8, DHDDS, COL9A3, SLC27A3, HACD3, CD320, APLP2, DDR2,
FBLN5, CDH4, HGSNAT, CD9, BPIFA1, SUPT16H, EFEMP2, RNPS1, RC3H2, PHACTR2, OBSL1, ZFHX4, MFAP4, SKP2, LMO2, LMNB1, PSMB5, ENC1, NBPF10, MCTP2, SPARCL1, ARID1A, TBC1D16, SSRP1, FMOD,
MRPS30, GLT8D2, DOP1B, OLFML2A, KAZN, FAM174B, KLF6, TMT1A, SLC2A10, ARCN1, CBX5, SIX2, ACADVL, ICMT, SLC26A2, KTN1, G3BP1, LOXL2, STARD13, ABLIM1, RBFOX1, ANO1, ALG8, RSRC2, LIMCH1,
CAMKK2, FAM107A, TYROBP, PTPRE, AEBP1, ANPEP, MED17, ACIN1, MXRA5, DLAT, PCYOX1, KCNE4, PBK, COL1A1, GDF10, TEX10, HAS2, XPO7, RUNX1, ABHD2, AK5, MGP, EIF5, CORO2B, CCND1,
RAB6A, YWHAH, DLG1, PSMC3, KMT2A, EIF5A, CENPF, ARMCX2, HMGB1, SOX2, COL6A2, IARS2, BRD2, EIF4G3, MAP1A, RTN2, VTCN1, INHBB, PGGHG, COL1A2, CTBP1, CD164, REXO2, HNRNPAB

Gene set: NCOA2
nuclear receptor coactivator 2. The NCOA2 gene encodes nuclear receptor coactivator 2, which aids in the function of nuclear hormone receptors. Nuclear hormone receptors are conditional transcription factors that play important roles in various aspects of cell growth, development, and homeostasis by controlling expression of specific genes. Members of the nuclear hormone receptor superfamily, which includes the 5 steroid receptors and class II nuclear receptors (see below), are structurally characterized by 3 distinct domains: an N-terminal transcriptional activation domain, a central DNA-binding domain, and a C-terminal hormone-binding domain. Before the binding of hormone, steroid receptors, which are sometimes called class I of the nuclear hormone receptor family, remain inactive in a complex with heat-shock protein-90 (MIM 140571) and other stress family proteins. Binding of hormone induces critical conformational changes in steroid receptors that cause them to dissociate from the inhibitory complex, bind as homodimers to specific DNA enhancer elements associated with target genes, and modulate that gene's transcription. After binding to enhancer elements, transcription factors require transcriptional coactivator proteins to mediate their stimulation of transcription initiation (Hong et al., 1997 [PubMed 9111344]).[supplied by OMIM, Nov 2010] (NCBI Entrez Gene Database, 10499)
Link: https://ncbi.nlm.nih.gov/gene/10499
